Organism: Mus musculus
Source: Enrichr library Drug Perturbations from GEO
Set type: genes differentially expressed after treatment with a drug or compound
Resource: http://www.ncbi.nlm.nih.gov/geo/

Up-regulated or higher (302):
Igkv6-23, Lcn2, Fga, Eif3f, Ctla2b, AW112010, Pfn1, Cyba, C1ra, Por, Rpl31-ps17, C4b, Txndc5, F5, Plin2, Themis2, Rpl13, Gstt1, B2m, Lst1, Rps3a1, Rpl28, Cd74, Rpl17-ps10, Ctsc,
Gm6402, Rpl34, Igkv8-30, Ncf4, Pzp2, Orm1, Rps18, Ctsd, Gapdh, Ifitm3, Gm10335, Vtn, Fcgr4, Cst3, Plac8, Mela, Rpl37a, Lyz2, Fgg, Igfbp2, Rpl3, Psmb10, Scd1, Hp, Rpl14-ps1,
Ifitm2, Iglc2, Kxd1, LOC100044627, Rpl12, Itm2c, Actr3, Csf1r, Gbp6, Egr1, Rpl15, Smpdl3a, Rpl41, Rps11, Pira1, Ptprc, Ces1c, Serping1, Gm16374, Vim, Ppia, Arpc2, Rps24, Rpl9, Rps15a,
Sar1b, Rps18-ps6, Ly86, Atp1b3, Gm5805, Rpl32, H2ac23, Tspan4, Rps17, Ly6a, Tyrobp, Rpl6, Tgtp1, LOC100503721, Rpl27a, Rnf125, Nfkbia, Ces3b, C8a, H2-T23, Msn, Uox, Lyz1, Rps10, Clu,
Marcks, Wfdc17, C1qa, Cd302, Ngp, Dynlt1a, Pcna, Mrc1, Tmsb10, Gstp1, Fcna, Cyp2c23, LOC100048552, Serpind1, Rpl35a, Arg1, Fgb, Gbp7, Ighm, Cp, 1200015M12Rik, Ifi30, Fth1, BC023105, C9,
Gbp2, Rpl17-ps9, Cd163, Rnaset2b, Cd68, Tmem176b, Psme2, Igfbp1, Rpl26, Mt1, Gm10268, Serpina10, Inmt, Ccl6, Gbp10, Irgm2, Grn, Arhgdib, Mt2, Slc25a47, Iglc3, Cd5l, Gvin1, Rpl35, Tmsb4x,
Fasn, E430024C06RIK, Rpl18, Actb, Ambp, Rps16-ps2, Rpl7, Actg1, Rpl31-ps12, Ctss, Nme2, Rpl38, Cd24a, S100a9, Hsd11b1, Rpl11, Rbp1, Rhob, H3f5, Errfi1, Rps27rt, Fpr2, Psmb9, Cd52, LOC100504949,
Lgmn, Iigp1, Haao, Rps7, Sat1, Ubl3, Rps14, Mpeg1, Crip1, Rpl10a, C2, Acp5, Pabpc1, Saa3, H2-Aa, Fabp1, Ifi47, Sqstm1, Cxcl13, Slc10a1, Ptma, Stat1, Apcs, Hsd17b6, Serpina3g,
Gm10709, Gm12508, Ubb-ps, Cfi, Hpx, Hck, Fabp5, Gm4076, Acsl5, Fmo3, Ly6e, Hbb-b1, Lgals3, Rpl18a, Rps20, Lilrb4a, BC094435, Shisa5, Gm13430, Cyp3a44, Npm1, Rpl36, Rpl23, C1qb, Rpl19,
Rps4x, Ccl5, Rpl14, Tma7, Tapbp, Ifi27l2a, Rnase4, Adgre5, Gm10269, C1qc, Clec4f, Apob, Gc, Psme1, Rpl10, GM3601, Rps28, Ctsz, Rpl4, Asah1, Cfp, Vsig4, Inhca, Depp1, Tuba1b,
LOC630855, Aif1, Rplp0, Tff3, Rps15, Psmb8, Rps23, Cyp3a11, Rack1, Kng1, Rpl22l1, Rpl39, Cfl1, Rpl13a, Cyp2c68, C1s1, Hba-a2, Laptm4a, Rps6-ps4, H2-T22, Itih3, Slc40a1, Fcer1g, Rpl36a, H2-D1,
Ctsb, Itgb2, Rpl23a, Naca, Pltp, Eef1a1, S100a8, Gm6788, Ptpn1, Gm5526, Gpi1, C4bp, Rpl7a, Apol9b, Ero1a, Ppib, Ctsh, Marco, LOC100503055, Srgn, Rpl37rt, Cxcl9, Sult1a1, Rplp1, H2-Eb1,
Igtp, Rps29

Down-regulated or lower (298):
Msmo1, Cyp3a41b, Decr1, MARC2, Sult2a2, Slc27a2, Acbd5, Krt8, Acat1, Mup7, Ndrg2, Ugt2b36, Gpt, Asgr1, Gpt2, Cyc1, Cyp2d10, Etfb, Gjb1, Ca3, Cyp2a5, Acat2, Dhcr7, Ndufb10, Got1,
Hrg, Mup10, Atp5pd, Gsta2, Cox5a, Ftcd, Acadm, Gpld1, Rps27l, Acaa2, Scp2, Bkgd, Vcp, Akr7a5, Slc38a4, Pcyt2, Fbp1, Slc47a1, Elovl5, Nipsnap1, Agxt, Slc25a39, Cyp4a14, Hspa8, Noct,
Atp5mf, Cyb5a, Acaa1b, Slc25a13, BC089597, Cyp17a1, Dnaja1, Dio1, Apon, Amy1, Paqr9, Aldh1a1, Gpx4, Hmgcs1, Hpd, Pck1, Idh1, Ttc36, Agmat, Sema4g, Sardh, Ahcy, Dhcr24, Mat1a, Sephs2,
Cyp8b1, Cmbl, Hsd17b7, Cox7a2, Maob, Prodh, Sec14l2, Ugt2a3, Eif1, Wfdc21, Stra6l, Upb1, Hsd3b7, Akr1c12, 3930401B19Rik, Atp5pb, Lamp2, Dct, C8g, Aldh1a7, Lpin1, Plcxd2, Acox1, Pbld1, Cps1,
Plg, Pgk1, Pigr, Hamp, Bhmt, Slc27a5, Dpys, Cyp2f2, Abcc2, Cth, Cyp2c38, Aldh6a1, Chchd10, C3, Slc22a1, Ndufs6, Pah, Pcbp1, Sc5d, Mgst1, Cox4i1, Park7, Fetub, Adk, Aldh1l1,
Cyb5b, Dcaf11, S100a10, Pon1, Ndufa2, Rdh7, Oaz1, Sod1, Tmbim6, Sds, G6pc1, Fads6, Tmem256, Cox6a1, Cyp2a12, Aqp9, GM19420, Apoc3, Ugdh, Cyp2b13, Cox6b1, Cyp2c54, Apoc4, Atp5f1a, Prdx6,
Hmgn1, Cyp2c29, Gm4354, Fdps, Idi1, Selenop, Gnmt, Ndufb9, Mcfd2, Slc25a1, Apoh, Atp5f1d, Glul, Acadvl, Gstk1, Selenos, Nat8f2, Mdh1, Erg28, Alb, Rpl36al, Reep6, Dbi, Uqcrc2, Hgd,
Hsd17b4, Cdo1, Malat1, Pgrmc1, Decr2, Hagh, Qdpr, Cyp2b9, Klf15, Apoe, Pmvk, Serpina1a, Psmb4, Glrx5, Tm7sf2, Ndufa13, Uqcrh, Cyp51, Eci1, Serpina3m, Tdo2, Ei24, H2ac18, Ppp1r3b, Tat,
Oat, Fdx1, Ubc, Ech1, Sult2a8, Tmem205, Hpn, Fmo1, Fads1, Cyp3a25, Abcd3, Tst, Ddt, Sdc4, Sqle, Cyp1a2, Serpinf1, Stard10, Ldha, Phyh, Ces1d, H2-Q10, Serpinf2, Insig1, Alad,
LOC100048884, Suox, Gcsh, Acaa1a, Otc, Csad, Lrg1, Atp5mc3, Hadh, Cyp7a1, Thrsp, F13b, Hspd1, Arrdc3, Pxmp2, Echs1, Ugt1a10, Rdh11, Saa4, Gstz1, Creg1, Slc16a7, Fh1, Acat3, Cyp4a10,
Rida, Asl, Pebp1, Hspa5, Aass, Sord, Cyp2e1, Ttpa, Aldh4a1, Aldh9a1, Gjb2, Ndufv1, Dap, Apoc1, Ephx1, Ces1g, Igfbp4, Dmgdh, Pnpo, Cyp2c50, Bhmt2, Fah, Mbl2, Chchd2, Apoa5,
Tuba4a, Abcc3, Paics, Xist, Ephx2, Atf5, Agt, Gsta3, Atp5f1b, Akr1c6, Ebp, Selenbp1, Tfr2, Apoa2, Fdft1, Ces1f, Cox5b, Slc25a15, Ces1e, Krt18, Tspan31, Hmgcs2, Atp5me

Gene list: coenzyme Q10 5281915 mouse GSE15129 sample 3464
Study: GSE15129
